Organism: Homo sapiens
Source: Enrichr library LINCS L1000 Chem Pert
Set type: genes differentially expressed after treatment with a drug or compound
Resource: https://clue.io/

Up-regulated or higher (57):
AAK1, ADM, ALDH3B1, AMT, AMZ2, AP2S1, AURKA, BSPRY, C1QA, CBFA2T2, CCZ1, CD59, CDC42BPA, CDT1, CDV3, CEBPZ, CHRNA2, COMMD4, CYP3A43, DHRS2, DNTTIP2, DSG2, EDA, EIF4B, EPS8,
EPS8L1, ERC2-IT1, FRZB, GALR1, HAVCR1, ITFG2, ITGB3, KAT7, KHDRBS3, KLHL22, LAMA1, LDLR, LIMK2, MELK, MYLK, NFIB, NISCH, NR4A2, NUP62, PDIA5, PEA15, PHGDH, PLSCR3, PMAIP1, PRY,
PSMA7, PSORS1C2, RETREG2, RPL39L, TJP1, ZBTB35, ZNF586

Down-regulated or lower (59):
AAGAB, ACAA2, ADSL, AOX1, APOC4, ARID5B, ASGR2, ATP6V1E1, ATXN10, BAD, BTK, C2, CAPG, CAPN1, CAPN9, CCDC181, CCL4, CCND1, CDC14A, CDC25B, CETN2, CFH, CFLAR, COLQ, CYP39A1,
DPM2, ENDOU, ETAA1, GAPDH, GNPDA1, HLA-DMA, HLTF, IL17RC, IL4R, INPP4B, KCNJ12, KCTD5, LINC01565, LRFN4, MAP4K5, NASP, NCK2, NPR2, NRIP1, P2RY2, PIGB, PNOC, RLBP1, RPP38, SEC22B,
STAT5B, TLCD3A, UBE2J1, ZNF783, ZNF79, ZNHIT2, ZNHIT3, ZNHIT6, ZRSR2

Gene list: CPC015 PHH 24H-geldanamycin-10.0
